Gene set: CPC012 PC3 24H-1483-0018-10.0
Species: Homo sapiens
Database: Enrichr library LINCS L1000 Chem Pert
Set type: genes differentially expressed after treatment with a drug or compound
Resource: https://clue.io/

Up-regulated or higher (18):
- AKT1 (AKT serine/threonine kinase 1)
- APEH (acylaminoacyl-peptide hydrolase)
- AURKA (aurora kinase A)
- CDKN2D (cyclin dependent kinase inhibitor 2D)
- CEP76 (centrosomal protein 76)
- DTL (denticleless E3 ubiquitin protein ligase adapter)
- ERC2 (ELKS/RAB6-interacting/CAST family member 2)
- MLEC (malectin)
- NEU2 (neuraminidase 2)
- PCLAF (PCNA clamp associated factor)
- PLXNA1 (plexin A1)
- PTK2B (protein tyrosine kinase 2 beta)
- RPL18 (ribosomal protein L18)
- SLC22A1 (solute carrier family 22 member 1)
- SMC1A (structural maintenance of chromosomes 1A)
- SPICE1 (spindle and centriole associated protein 1)
- SSTR3 (somatostatin receptor 3)
- VAV3 (vav guanine nucleotide exchange factor 3)

Down-regulated or lower (12):
HFE, DLK2, CLEC1B, ASS1, ALDH9A1, ASGR2, CALU, HNRNPH3, ALDOA, CD47, ATF1, ADAMTS7
